Gene set: AB-51-WV08_0.1uM
Species: Homo sapiens
Database: Harmonizome dataset NIBR DRUG-seq U2OS MoA Box Gene Expression Profiles
Description: Dose=0.1uM, GW9508, Free Fatty Acid Receptor 1 (FFAR1;FFAR1 agonist;GPR40) Agonists targeting FFAR1 (Novartis, 11595431)
Link: https://pubchem.ncbi.nlm.nih.gov/compound/11595431
Set type: drug perturbation
Association: gene-drug perturbation associations by differential expression of gene following drug perturbation
Measurement: gene expression by RNA-seq

Increased expression (3):
- KRT23 (keratin 23)
- BLVRB (biliverdin reductase B)
- CDC20 (cell division cycle 20)

Decreased expression (1):
- CEP41 (centrosomal protein 41)
